Organism: Homo sapiens
Source: Enrichr library LINCS L1000 Chem Pert
Set type: genes differentially expressed after treatment with a drug or compound
Resource: https://clue.io/

Up-regulated or higher (61):
- AAK1 (AP2 associated kinase 1)
- ADCYAP1 (adenylate cyclase activating polypeptide 1)
- AGO2 (argonaute RISC catalytic component 2)
- AIRIM (AFG2 interacting ribosome maturation factor)
- AK2 (adenylate kinase 2)
- AKR1C3 (aldo-keto reductase family 1 member C3)
- ALOX12B (arachidonate 12-lipoxygenase, 12R type)
- ANKRA2 (ankyrin repeat family A member 2)
- ANO10 (anoctamin 10)
- ANXA11 (annexin A11)
- ANXA2P1 (annexin A2 pseudogene 1)
- AOX1 (aldehyde oxidase 1)
- ARID5B (AT-rich interaction domain 5B)
- ATAD2 (ATPase family AAA domain containing 2)
- ATP2B2 (ATPase plasma membrane Ca2+ transporting 2)
- ATP6V0A2 (ATPase H+ transporting V0 subunit a2)
- ATXN10 (ataxin 10)
- BTN2A2 (butyrophilin subfamily 2 member A2)
- CACNG4 (calcium voltage-gated channel auxiliary subunit gamma 4)
- CACNG5 (calcium voltage-gated channel auxiliary subunit gamma 5)
- CARTPT (CART prepropeptide)
- CDC20 (cell division cycle 20)
- CFH (complement factor H)
- CHRNA4 (cholinergic receptor nicotinic alpha 4 subunit)
- CTTN (cortactin)
- DNTTIP2 (deoxynucleotidyltransferase terminal interacting protein 2)
- DPM2 (dolichyl-phosphate mannosyltransferase subunit 2, regulatory)
- DPM3 (dolichyl-phosphate mannosyltransferase subunit 3, regulatory)
- DUSP5 (dual specificity phosphatase 5)
- DYRK1B (dual specificity tyrosine phosphorylation regulated kinase 1B)
- EIF4B (eukaryotic translation initiation factor 4B)
- EPHX2 (epoxide hydrolase 2)
- ESR1 (estrogen receptor 1)
- GAR1 (GAR1 ribonucleoprotein)
- GOSR2 (golgi SNAP receptor complex member 2)
- HDLBP (high density lipoprotein binding protein)
- HNRNPL (heterogeneous nuclear ribonucleoprotein L)
- HOMER2 (homer scaffold protein 2)
- HSPH1 (heat shock protein family H (Hsp110) member 1)
- HUNK (hormonally up-regulated Neu-associated kinase)
- HUS1 (HUS1 checkpoint clamp component)
- IER3IP1 (immediate early response 3 interacting protein 1)
- ITGB5 (integrin subunit beta 5)
- JPT2 (Jupiter microtubule associated homolog 2)
- LILRB3 (leukocyte immunoglobulin like receptor B3)
- NOSIP (nitric oxide synthase interacting protein)
- PCMT1 (protein-L-isoaspartate (D-aspartate) O-methyltransferase)
- PPFIBP2 (PPFIB scaffold protein 2)
- PPIA (peptidylprolyl isomerase A)
- PRG4 (proteoglycan 4)
- PSMA7 (proteasome 20S subunit alpha 7)
- PTPN22 (protein tyrosine phosphatase non-receptor type 22)
- PTPN6 (protein tyrosine phosphatase non-receptor type 6)
- RETREG2 (reticulophagy regulator family member 2)
- RRP1B (ribosomal RNA processing 1B)
- SMC1A (structural maintenance of chromosomes 1A)
- ST8SIA3 (ST8 alpha-N-acetyl-neuraminide alpha-2,8-sialyltransferase 3)
- STX1A (syntaxin 1A)
- SYK (spleen associated tyrosine kinase)
- TAF4 (TATA-box binding protein associated factor 4)
- TRAM2 (translocation associated membrane protein 2)

Down-regulated or lower (85):
ACTB, ADA, ADD3, ADRB3, ALG12, ALOX5AP, ALPK3, ANXA10, ANXA11, AOX1, AP3D1, APOOL, ARFRP1, ARHGDIB, ARID4B, ASPN, ATG12, ATP5MJ, ATP6V0C, ATP9A, BCKDHB, BTF3, BTN3A1, C2CD2, CAPRIN1,
CCL5, CD84, CDC14A, CHIC2, CHRNG, COMT, CYP2A6, DAXX, DDX19A, DEFB1, DENR, DRAM1, EHMT1, EIF2B3, EIF3M, EPS8, FAM149B1, FERRY3, GABBR1, GPATCH3, HFE, HGF, HSD17B11, IKBKB, IKBKE,
IPO7, IQSEC3, ITGB5, KRT31, MACF1, MYL9, NPBWR2, NPR2, NRF1, NRG1, NRIP3, NRSN2, OCM2, OXCT1, P4HA2, PMP22, PMPCA, PNLIPRP2, PPP2R5D, RPIA, SKIC2, SMNDC1, ST3GAL6, ZKSCAN5, ZNF783,
ZNF79, ZNF862, ZNHIT2, ZNHIT6, ZSCAN18, ZSCAN2, ZWILCH, ZWINT, ZXDB, ZXDC

Gene set: CPC006 PL21 6H-4-demethoxydaunorubicin hydrochloride (65)-0.08
